Set: GSE57871 11 V 2 VORINOSTAT HUMAN
Species: Homo sapiens
Database: Enrichr library RummaGEO DrugPerturbations 2025
Study: GSE57871
Set type: genes differentially expressed after treatment with a drug or compound
Resource: https://rummageo.com/

Up-regulated or higher (1127):
NDRG1, PI4K2A, PDLIM3, USP20, ZNF277, CCDC110, HSD17B12, ABCB1, NKIRAS2, KIF21B, MSX2, IFT22, SPAG1, EPHB6, MEGF9, SNAP23, BABAM1, KRTAP11-1, GINM1, ATP6V0E1, SLC12A4, TANGO2, RAPGEF2, LRRC23, GAREM1,
SUOX, ZC3H10, PLEKHM1, SHOC2, DDIT4L, EOLA1, TFAP2C, ATP6V1G1, AMZ2, BRMS1L, CDKN1C, CSRP1, PIWIL2, YIPF1, PMM1, CMC2, DMXL1, SLC38A12, LRWD1, PACSIN2, PTPN13, JUP, B3GNT2, RPS6KB2, RAC2,
ATP6V1E1, CDC37, CRYBG2, CYB5R1, FAM222A, BBS12, TC2N, CLPTM1, SGSM1, DYRK3, GYS1, ALG11, CALCOCO2, MYO9A, IL15, TPST1, MPZL3, BLZF1, FHIP1A, ARHGAP9, ESAM, LRRFIP2, TAOK3, HEATR5A, ELL2,
ERVK3-1, PCSK7, SEC14L1, BCL10, MAPRE3, ADPRM, NR4A3, HCN2, PSD3, MTM1, LRP11, OSTM1, RHOU, RTN2, DMAP1, NMRK1, ETFDH, ALS2, DHX40, KLF5, INPP4A, KDM1B, ZNF557, PDPK1, RAB11A,
FARP2, AKAP13, RNF181, PRADC1, LRRC1, ZFYVE1, ABHD3, HBEGF, EIF2B2, IER5, SAMHD1, TRAK2, HOXA1, PSMB8, INPP5K, NPPC, PICALM, LACTB, CYRIA, IQGAP2, DLL4, KAT2B, KLF7, PTGES, SCAMP5,
TSPAN33, SH3PXD2B, CTSL, TRIM62, IFT52, RELCH, TNFRSF11A, LAMTOR3, CCSER2, NCAM1, FGFR1OP2, ARL8B, FRG1, TNFRSF19, NCOA7, LMTK2, RAB10, GPN3, NRP1, CXADR, PIR, ITPRIP, CDK7, SSBP2, CFAP184,
CRY1, AAMP, CHORDC1, MAPKAPK2, L2HGDH, PSMB7, ABCB9, ZER1, ETNK2, PGPEP1, ELMO2, TMEM65, C2CD2L, RNF114, RARS2, SWI5, FBXO33, GPS2, RNF103, PPM1D, ERP44, TSPYL2, FUCA1, PERP, MICB,
RAET1G, AP1B1, CSGALNACT2, JAK1, ATP6V1C1, SORT1, PPP1R2, PGM2L1, RNASEL, MSN, ARF4, SLC4A8, TMEM184C, ABCD3, TBC1D8, SLC30A3, PCYT2, CASZ1, ESYT1, PCSK5, SCN1B, RIMS3, IL16, ATF6, GDAP2,
UNC45A, STRIP2, C19orf47, CD9, SLFN5, WDR47, ANXA5, NME7, ALAD, NUDT19, OAZ2, CREBL2, MAP1B, TMEM63C, SERPINE2, ATP6V1B2, CYTH3, CALM1, TAC4, ZNF365, DNAJB11, SPAG9, HES2, BUD31, TUBA4A,
SAR1B, TENT5B, GPR137B, CREG1, IFIT1, SLC46A3, PECAM1, RIC1, FAM131A, SDF2, VAMP3, PELI2, ASB6, RNF24, WASF1, KBTBD8, CASTOR2, KIAA0319, PROCR, HYCC2, DCTN3, FAM222B, MTMR14, EVI5, TMCO1,
PJA2, NPTN, C9orf72, ADIPOR1, CHRNB2, DUSP14, UNC5B, CD163L1, SRXN1, CDH15, VAMP1, LIFR, GDE1, NEK1, TSPAN9, SLC38A3, MICAL2, OAF, S100A11, NSMCE2, SPNS2, TUBB3, SLC48A1, SIRT2, GNA11,
APLP2, CCNYL1, PALM3, LAMB3, TUBB4A, NATD1, CCNI, SNAP29, TSPAN13, CA12, LRRC28, NOVA2, NAPSA, SERPINB9, ANO10, TPM3, MINPP1, DBT, USP33, IGF2R, OSER1, KCTD21, ARHGEF18, KCTD17, GOLGA7,
WNT9A, DEPTOR, ACO1, IPO13, MIMS2, RAP1GAP, A4GALT, PSMD2, HEYL, DNAJC1, PCMT1, CLIC3, CFAP119, H3-3B, CAP1, DPF3, ADAM9, SERINC3, CLTB, HOMER2, TBC1D16, GCA, ARG2, NLK, CAVIN1,
AK1, LTA4H, MVP, KCTD5, PPM1L, ARMH4, GPATCH11, MAP3K9, PINK1, TRIM23, RNF144B, STX12, TANC2, SLC41A2, ZNF761, GLCE, ABTB2, FTH1, PRPF18, CXCR1, CYP2R1, TMED2, GRK5, SESN1, RNF25,
KCNN4, DHRS2, KIF1B, SLU7, PHAF1, NID1, PEDS1, CGN, DIP2B, ORMDL2, CALM2, PTHLH, ARL6IP5, TTLL7, SOD1, SLC6A4, BIRC3, ARFIP1, ACADM, DAGLB, STX11, KIFAP3, ANKRD46, NAT8, LMBR1L,
PAPSS1, PLPP1, CDS2, FAM220A, FBXO3, TOM1L2, KIAA1191, UBTD1, ERC2, TTC1, IL1RAP, PLEKHM3, DEPDC7, TMEM50B, COX7A2L, GTSF1, ABLIM3, TMEM41B, CD81, USP38, TRAPPC6B, BSCL2, PNPLA2, TRAPPC1, MIA3,
CXXC1, ERICH2, RAB7A, PLCG2, ZNF280A, FABP4, KREMEN1, PLEKHO2, TCAF2, FTL, C1orf52, DENND3, REPS1, EMC3, ATG101, PRKAR2B, SUSD6, TLCD4, DLGAP3, SMARCA2, FN1, LPCAT3, EIF5A2, DPH3, ITPR2,
MTURN, PRIM2, SEC11C, GALM, FSCN1, PLCXD2, VPS37A, ATP6V0D1, ACAA1, EDEM3, RAP1A, WDR44, SNPH, PLK3, HPCAL4, DAAM1, MYO6, GMPR, RTCA, SLC30A4, FZD4, FBXO16, DNAJB1, NBEAL1, MINDY3,
TMEM107, CIB1, MLLT3, UBR1, JAML, ULBP3, SGK1, RSU1, SDCBP, ITM2C, MYLIP, FA2H, LMNB2, SELENOK, ACSL3, MFSD12, PBXIP1, ALDH2, C1orf116, NPHP1, ABHD2, PLPPR2, STAT1, ULK4, SGPP1,
MAP1LC3B, RSPRY1, SCML1, LGMN, LEPROT, CPEB4, SRGN, GFPT2, GSTM2, LRRC49, TGFBR3, OSBPL6, SORBS1, NUMB, SLC25A44, CA2, CMTM6, PITHD1, BMAL1, TP53INP1, JPT1, HSDL2, FNBP1L, MCOLN1, METAP1,
TENT4B, SEMA3F, ZDHHC3, TMEM120B, SYNGR3, CETN2, EEIG2, EXT1, TMEM59, OS9, TMEM127, PPP2R3A, RHPN2, KBTBD3, NXPE3, TNFAIP8, IMPA1, MXD1, MYL6, TEX2, LRP10, WFS1, WRAP53, MPV17L2, CLEC16A,
EPAS1, IL31RA, DHDDS, FAM117A, MAPRE2, RAB3IP, PHOSPHO1, KCTD20, EIF4EBP2, NDRG4, ATP10D, RAB3A, HDAC3, VPS39, CYTH1, CAPN5, EPPK1, RALGPS2, TECPR1, PMEPA1, PTGES2, MATCAP2, VMP1, ACADVL, CGRRF1,
ACO2, ASL, GABARAPL1, TAGLN2, UCHL3, ZSWIM6, WIPI2, ARHGAP26, MAFF, TOR1AIP2, AGPAT4, GOLM2, SAR1A, NRBF2, IGSF8, DYNLT3, RAB1A, MKNK2, PLEKHG6, ARPC2, ATP6AP2, POMP, STARD3NL, DSTN, SERAC1,
SNX2, ITSN1, GNS, TMEM184B, MYH14, VWA5A, HSPA12A, AAMDC, GHITM, NECAP1, CALU, OSGIN1, SYAP1, SGTB, NEO1, ACD, IDH1, SQSTM1, PLEK2, NRBP1, KALRN, TOX4, IGSF3, IRF6, MBOAT2,
TBPL1, QSOX1, C9orf85, ABHD6, SLC9A7, PRKCD, CALCOCO1, TNNI3, TAF13, ATG4A, NAGA, PCYOX1, TBC1D23, SERINC1, BBOF1, TPM2, RANBP10, FOXO4, PRKCA, IER2, LZTFL1, FAM229B, SAP130, UBL4A, GTF2B,
CFAP36, CERS6, ORC4, CLBA1, MFSD1, FYN, CDKL5, SCGB1D1, UGP2, GABARAPL2, SESN3, DAPK3, ERG28, HYCC1, MORN2, SEC14L2, TMEM50A, CALR, GNAI2, VAMP7, USP15, SIRT7, STAT2, SMAP2, UFD1,
TRAFD1, PPP1R14C, PMAIP1, UNC119, SYVN1, SCPEP1, CYSRT1, GLYATL1, COG5, PDK2, IDH3A, CCNH, FGD6, TUBA1A, BCL9, RPS6KA1, BCAS4, ENPP4, EIF3H, HARBI1, MRTFA, NEDD9, TTC9, PIGH, CD82,
TMTC3, VPS26A, MPZL1, EPHX1, TAB3, TTYH1, BAK1, SPATA7, LDHD, TRAPPC14, DOK4, YKT6, NPHP4, FAM219A, ALAS1, GGCX, PKM, HIF1AN, FAM107B, ORMDL3, GRB2, RTF2, GOLT1A, ARMC9, FAM114A1,
ANKRD13A, RIDA, YIPF3, NGFR, COQ10B, BSDC1, PCYT1A, PTTG1IP, MNAT1, TMBIM6, FAM8A1, SLC35A2, SMPD1, GABRQ, CYSTM1, RNF223, EIF4E3, NPC1, C12orf75, GOLGA6C, MMUT, OSTF1, LPCAT2, SLC25A42, MTRF1L,
ZKSCAN5, STIMATE, TBXA2R, GCLC, EFR3B, ITGA5, ATP6V0A1, TNFRSF10B, PTK2B, MAN2B1, RASA3, OAT, MLF1, PRDX1, SIDT2, ANKRD42, CCND3, SEMA3C, SEPTIN6, SLC31A2, LUZP1, CYLD, PYGB, TBC1D19, UBXN1,
AMOT, ILK, ERC1, CDH2, SYT5, PELI1, DCPH1, SLC25A20, CPT2, ACTR10, BAMBI, RCAN1, DUSP12, NCOA3, RRM2B, FHIP1B, EMC7, GAB2, RAB11FIP5, RHOC, CSRNP1, OSCP1, HPS3, PPP6C, ELOVL3,
ARL4D, ZFAND5, MPC2, ATP7B, KLHDC10, IFT57, TMCC2, CPM, REPS2, HELZ, CEND1, THEMIS2, PDLIM1, PAG1, STK4, RALB, AQP3, COL4A4, HLA-E, SPSB1, ILRUN, SLC22A4, USP2, SFR1, PLA2G4A,
EXOC8, PPY, MTMR3, TPST2, IFT88, GRAMD2B, MYORG, PIP4K2A, KLF4, ABI1, GALK2, ITGAV, NOSIP, HEY1, TDRD7, UBE4A, PIERCE1, CCDC126, RTN3, SLC25A4, MAPK8IP1, FRMD6, SBDS, VCF1, TUBB2A,
ENPP5, WDR26, YPEL5, REEP6, CAMK2G, TNFSF9, TUFT1, FLNB, SERPINI1, NQO2, USB1, HLA-DRA, PPP1R15B, CLCN3, RBBP5, WBP1L, IFT20, BBS7, TBCCD1, VTA1, PRR15, AHCYL2, ZMYM5, ATP1A3, SEMA6A,
GSKIP, ZSWIM8, RGS9BP, CTSB, CIMAP2, ABCG2, SLC16A4, UBE2A, DNAJC5, RFPL4A, S100A10, SARAF, SAMD4B, NBR1, ULBP2, PTPN1, ACADSB, ZNF350, METAP2, ARL13B, SLC12A6, FLNA, C6orf89, PGK1, LAMP2,
ATP6V1D, RMDN3, KIAA0513, TMEM86A, STXBP1, SUCLG1, ABTB3, CLSTN1, SLC9A1, OSBPL9, RAB3D, NEDD4L, CCDC68, CTSD, EPG5, ENTPD7, LMLN, DRC10, INPP5F, PPP2R5B, SLC9D1, GRAMD1C, AMN1, TMEM63B, LRRC20,
SEPHS2, KIAA0408, NCALD, TWSG1, IPMK, COBL, TM2D2, CD55, ACTR6, COTL1, FZR1, TMCC1, HSPA5, ATOSB, PDK4, STX7, ATP13A2, MGAT4A, UBB, RAB5C, EFNB2, MYO1F, CHMP5, CDKN2B, DPYSL2,
NIPAL3, NUP62CL, CD40, HSPB8, FN3KRP, CANT1, GIPC1, SEC22B, VDR, ANKRD52, STAM, WASHC4, ATP6V1A, EMC2, MFSD11, EGFL7, SBF1, KLHL20, PDZD11, SFTPA2, RASSF8, MGST3, GATM, GPR155, KLC3,
TPM1, ASMTL, MAGT1, TPRG1L, KIDINS220, FBXO48, SNX29, RNF11, SKP1, NHERF1, KLHL7, ARL6IP1, PAIP2B, ZDHHC2, HERC3, MICA, CYFIP2, CALM3, NEURL1B, AGTPBP1, PRKCSH, SCN9A, VDAC2, ARK2N, TFDP2,
XPR1, CTIF, PLS1, MXI1, RAB5B, GNAI3, STAT3, RAB11FIP4, FAM174A, CPT1A, SPIRE1, WIPI1, IFT25, CHST11, DMPK, PEX16, OASL, MAOA, DOCK4, ARID3B, PNPLA8, SNTA1, MGLL, ST3GAL5, DIPK1A,
SLC45A4, CD68, BTG1, SECISBP2L, MAP3K3, DHX16, LMNA, MMP13, SEC13, CDKN2D, VAT1, RMC1, BLVRB, GFM2, ACER3, CCDC186, SLC26A6, ISG15, CD47, PALLD, ATG2A, CDC42EP3, CNRIP1, WDR19, AGFG2,
SIRAL1, KDELR2, KIF3A, SLC7A8, TPMT, LYPD3, GLYAT, CTTNBP2NL, MICU1, RNF128, EXT2, VASP, ABAT, MIGA1, SNN, BLCAP, DMXL2, PITPNA, STON2, FAM91A1, TSPAN15, WDR7, GKAP1, TOR1B, ERO1B,
ANXA6, ARL3, YPEL2, FILIP1, ACOX2, MPP2, ZYG11B, ATP7A, MBD1, PSMB2, FBH1, RNF138, CEMIP2, SLC25A23, EPHB3, ALDH3A2, IDS, DNAL1, LCMT1, TPI1, ZCCHC17, PEX13, HPSE, PLRG1, APBA2,
ERLEC1, SMIM10L2B, LYST, SYNJ1, PXK, PPP1R15A, TMOD2, PIP4K2C, SEL1L, SH2D3C, HDAC11, ARL15, TSNAX, MSRB1, EIF1AD, ATF3, PITRM1, STK17A, KIAA0930, DPY19L1, LAMC2, POLG2, HADHB, KATNAL1, DYNLL2,
SRP54, COPB2, MEAK7, PPFIA1, SLC38A9, TIMP3, ELOF1, MRPS31, FXR2, SERPINB5, HPCAL1, CDPF1, CDON, SUN1, RAB30, DNTTIP1, DISP2, MAP2K3, NEURL3, RASGRP2, CAB39, KIF20B, OPTN, TDRKH, ITGA2,
RNF182, NAP1L5

Down-regulated or lower (1012):
PYM1 SMARCC1 SMG5 MARVELD3 SMARCB1 GDNF TMEM165 CSTF1 CDK2AP1 RIOX2 EPRS1 PSMD7 MRPS27 ZFP36L2 TRIM13 GTF3C2 SLC35D2 CEP20 TIFA STK39 PYCR2 POMK SP3 SLC35F2 ETV4
ZNF580 UNK TM4SF18 CCT5 FAM216A PTPN23 PRDM4 PIMREG TRIB3 KLHL23 TP53 PSMG3 CNOT7 IFRD2 CDC7 PHF23 TAF1A TOR3A ZFP64 ETF1 LMNB1 MLLT6 FERMT1 SCRN1 MYO19
ERI2 AURKA KITLG NR2C2AP UBP1 KAT7 WDR82 EEF1AKMT2 HAS3 XPO7 SLC7A1 MRPS2 ZNF280D TRIM65 PALD1 NME6 IRX4 MTHFD1L DBNDD2 LRRC41 RAD17 ZNF511 H2AZ1 MAZ JADE2
BCL7A KPNB1 ZC3H4 CUL1 STT3A CRKL CTHRC1 DUSP12 SLC25A24 ASPNAT FAIM ARHGAP19 NAT10 RCC1L M1AP TGOLN2 NACA SMYD5 RHOBTB3 RNPS1 MYBL2 YAP1 SPINDOC ZFP91 U2AF2
SLC38A1 TIGD5 OGFOD3 SREK1 PCGF1 IL17RA BUD13 CKS1B CENPM QSER1 RBM22 TELO2 LAD1 YWHAH ANP32B SUMO2 REPIN1 KCTD1 PRR11 SUV39H1 THOC6 ALYREF DUS3L OSMR PKP3
CENPN PIGW ZC3H11A GFER CAPRIN1 ZXDA MLPH SLTM NCOA6 ESD PGAP4 GORASP2 HDDC2 NSMAF DDX54 ELP6 SUSD1 LAMTOR1 ADPGK MSL2 SYMPK KANSL3 ACTL6A RINL YWHAE
KHSRP MRPS18B RSAD1 DUSP9 DDX39B NOP16 PLAGL2 DHX15 KIRREL1 DDX11 UXT WRNIP1 SF1 RBM5 TXNL4A ATIC RSL24D1 MTRFR DIDO1 MORF4L1 FYTTD1 RHOA TRA2B TTLL12 TFAP4
CDC42EP1 CHURC1-FNTB STEAP3 SMIM44 PTPN9 KCTD15 FIZ1 CABLES1 CDKL1 CCNB1 NSMCE4A ARHGAP4 MTHFD2 ZCCHC10 NACC1 CD164 PRMT1 YJU2 TAF9B HMG20A UMPS NRARP ATXN2L CIPC UBXN8
IVNS1ABP TRIP6 VDAC1 PHF19 ABL1 ANKMY1 ZIC5 E2F3 CCDC149 MRRF DNAJB12 SFXN4 ZC3H7A MACROH2A2 MYBBP1A ILF3 DPEP3 TAPT1 SNTB1 VPS4B CAPN15 STRN4 PUS1 CBFA2T3 SEMA4C
SAE1 OTUD4 PEX14 CHEK2 RBM33 RBM10 DNAJC14 DCK ARTN CHST3 MAP2K7 MANEA NEIL2 RTL8A LSM12 TMEM97 SACK1H CTPS2 CAV2 TNFRSF10A GART MRPL58 TMTC4 UPF1 LDLRAD3
ARL6IP4 ZBED1 NARS1 TUBA1C TIA1 PTPN2 ZNF786 LOXL3 SMOX FXN MRPL48 GTPBP6 MRM1 SHISA5 GOLPH3 NOP14 ATP13A1 TMEM201 NSD1 SH2D4A ZNF777 HNRNPA0 BTBD7 ATN1 DGUOK
ARF1 NDUFAF4 PAGR1 HOXB9 ZBTB12 BRD1 RCHY1 CMTM7 UBE2Q2 ZBTB2 UCK2 NUP50 SIAH1 BLTP3A MGME1 HNRNPU EIF3J TCF25 ZNF639 SMIM11 WDR5 ACIN1 EPHX4 JPT2 NFKBIA
CIAPIN1 TFDP1 SLC25A15 PLK1 PRPF39 NUTF2 RNASE3 CUEDC1 ZNF219 ATAD3A SPTBN2 LMNB2 USP1 GPD2 USF2 SNUPN TMEM33 EXOSC2 SET CHST14 SRMS WDR4 ISCA1 TLK1 MRGBP
MRPS35 HOXB8 TMPO TCF7L1 PABPN1 TRIM7 PPAN-P2RY11 DLG5 UBE2C ZNF302 TYMS MRPS26 SRRM2 HNRNPF SLC1A3 HNRNPA1 STK25 NFE2L2 MTG1 PDCD2L TOE1 LRIG1 NUP35 ZNF787 PGAM5
HNRNPD KIF22 COMTD1 BEND3 SOX4 MLH3 RGS12 FEN1 NUDT1 ZNF74 DTYMK SORBS3 KRI1 LTAP1 XPOT ADRA2C CLN6 USP39 PRC1 TNS3 POLDIP3 PPP2R1A EARS2 PPRC1 INPPL1
CCDC85C HCFC1 MLLT10 PON2 RAD21 TAF1 HDAC7 DEAF1 FAM217B RCN1 RPL7L1 MOCOS ZNF428 UHRF1 PMEPA1 CEP95 SRSF10 ARHGAP18 PPIL2 PEBP1 KCTD3 UBE2J1 GNB1 RMI1 ZNF33A
NUP54 SETD5 MAD2L1 BIRC5 KEAP1 RPUSD4 NDUFA9 RCC2 CNBP RTL6 PLXNB2 ZNF618 TNS2 UNG DNAJC11 EIF4B NFIX SLC35B2 FJX1 PATZ1 MTSS2 MKX BHLHA15 HOXB6 MMADHC
THAP12 NMT1 NDUFS2 NDUFS6 MARVELD1 DDX17 LIN9 MND1 FAM171A1 PBDC1 PRR7 NTSR1 BICRAL HOXB7 NSD2 C1orf35 KAT2A PRCC KDF1 PPP4R2 RBM7 PTPN12 SLC19A1 HDHD5 ZCCHC3
KXD1 SFXN2 SINHCAF DNAJC7 MYD88 COQ7 SZRD1 MCM3 LRFN4 HNRNPR UBQLN2 MAGOHB PRKACB WDR90 TIAL1 TLCD3A CIBAR1 RPIA NOL11 ENOX2 DARS1 PAK1IP1 BLTP2 HOOK2 DIS3L
PPP4R3A RBM23 OGFRL1 DKC1 CDK6 MCMBP SLC43A3 XBP1 CDK4 LDAH BDH1 MAML1 U2AF1 EIF4E CKAP4 GUF1 ZNF207 MTARC1 ABHD14B CARM1 ZNF398 POGK TNFRSF18 ZMYND11 RBX1
TJP2 NOC3L SMARCD1 KCTD14 CDK5RAP2 MCM7 LUC7L2 ERLIN1 TRIM47 UBE2G2 ZNF48 BMAL2 CPSF7 RANGAP1 KDM2B LZTS2 RAN MLXIP PMF1-BGLAP CFAP97 RABL6 SSBP4 RBM39 ZXDB SNRPB
ITPRIPL2 KLF16 FKBP4 MEX3D VPS37B SYDE1 E2F8 SRC BRPF3 DUT ELAVL1 MALT1 ARRDC2 SKI MICALL1 CAMKK2 EIF3E NOB1 SETD1B LARP1 POGLUT3 PEF1 CSNK2A2 MPDU1 STING1
POLR1H FOXM1 CSE1L UQCRFS1 PABPC1 DHX37 ABCE1 AKAP1 WDR6 CFDP1 ZNF532 NFKB1 SLC25A19 URGCP DYNC2I2 ARAF WEE1 VRK2 MANBAL ARID1B RBBP8 SMYD2 DCAF1 DAZAP2 NDUFA6
SMAGP SOX12 PTGES3 CTSC POLR3H WDR74 STAG2 ECPAS EEF2KMT MCPH1 UBE2N AHCY CBX3 EVA1C TUBA1B TBC1D30 P3H4 EXOSC8 ASPSCR1 PKN2 NDST1 MMACHC FBXO41 SETD7 MRPL41
EEF1A2 RBBP4 CENPV RPS10-NUDT3 EWSR1 GINS3 WDR36 PRR3 PDCD7 MRPL19 TGIF1 DHX30 MAP4K4 HOXA10 NFXL1 DBN1 ZNF341 NONO CHCHD4 RCC1 COPZ1 ITPRIPL1 PRIMA1 RNASEH2B HASPIN
IQSEC1 HMBS SPOP FOCAD CCDC117 ERVMER34-1 ST20-MTHFS EIF4E2 ACOD1 RANBP3 FAM3C RRP1B METAP1D SLC9A3 MED24 LPAR1 PPP5C THAP4 PDE4B EPOP MBTD1 PUS7 STMN1 NT5DC2 PPIL1
ZMYM3 SMARCE1 TUFM DNAJC5 ITPRID2 TIPIN BTBD6 HYLS1 RNF166 SEH1L ATE1 KIF15 HOXB3 MTPN MALL SNRPD2 LETM1 AGPAT5 DNA2 ABHD17C TPX2 THG1L PALS2 DENND11 GRK2
RPL6 SENP3 L3MBTL2 MRPL42 B3GALNT1 EREG HMGB2 DEK TDG POLR3E EVPL ARMC6 DOT1L SMAD1 NRDE2 BTN3A3 MEPCE GAR1 MAPRE1 C1orf216 TARS1 ADAP1 DDX6 TOP1MT PHF5A
YDJC URI1 C8orf33 MCRS1 DCTPP1 TIMCC PRDM11 B4GALT5 DTD1 INTS3 GTF2IRD1 PANK1 DAZAP1 GRHL2 CCNB2 CTDSP1 ZNF689 PROM1 TRIP13 UBTF PTPMT1 AIMP1 CTNNB1 TULP3 RBM12B
DDAH1 UBE2D4 TMEM170A RNF138 ZC3H12C SAFB ZBTB7A MRTO4 MFHAS1 ZNF395 IFNGR1 ATF5 MTA3 CHST7 NUDT15 PGAM4 DCPS CCDC86 PHC2 DDX56 ANKRD40 MRPL15 CLINT1 SMAD3 AEBP2
QRICH1 COLGALT1 PDCL3 SMAD2 RABEP2 LSM14A LRIG3 GTF2I UTP25 POLR1B MSI2 LRP3 WIZ BUB3 COX5B NLE1 GTF2H3 FKBP5 POLR3D CHRAC1 ZFX TRMT61A WAC HPRT1 CTBP1
DHODH CROCC TCF7L2 QRSL1 SMAD4 ATRX MAPK13 YARS2 PUM3 STK35 RPF2 TYW3 TIMELESS RAVER1 SOCS6 NETO2 PLPP6 USP22 COX7C MGAT4B NAF1 NIP7 KAT6B POLDIP2 UBE2D3
FASTKD4 ZIC2 CTDSPL PKNOX1 PCBP1 RGS19 DCTN4 ADORA2B BORA BCAR1 COA7 BRIX1 TNRC18 MLST8 MTMR1 PPP1R8 HMGN2 SCAMP4 EEF1E1 PRELID3B COQ9 CMTM3 TOMM40 DDX18 AKAP8
NR1D2 PRMT3 JMJD8 SH3BP4 GCFC2 IMP4 TMBIM4 IPO5 MCIDAS PIAS2 CCAR2 ADI1 DMAC2 ATPSCKMT EIF5AL1 RAP1GAP2 TSEN15 PCIF1 MIX23 TSR1 SRP9 TFG LANCL2 HNRNPK TUBB
SYNCRIP TMEM216 DPH7 PTMA PUF60 PA2G4 SENP6 PARVA RTKN DHX33 EMG1 SPCS2 SLC25A37 ING5 TRPM2 PITX1 ZNF704 CDX2 NUP62 BUB1B NDC80 WNT16 GRPEL2 CAV1 TRMT11
PRRC2A MRPS30 VANGL1 RNF43 SH3TC2 POLE3 KANSL1 NHP2 PNISR TFR2 TAF4 CHAF1B LTBR MEX3C AATF CDT1 NEIL3 GNL3L ARF6 NELFA EHF SRSF8 METTL16 RSL1D1 OCRL
NUCKS1 TSEN34 HNRNPA3 GSPT1 TFB2M SEPHS1 SSRP1 PUM2 RFC3 RNF7 ZBTB1 MRPL9 SBNO2 MRPL3 NR2F1 DNAAF5 B4GALT2 C11orf58 TGFBRAP1 ZNF236 FANCA PRR22 USP7 HNRNPAB SLC25A6
PTBP1 INTS14 NEK6 PBX2 SETDB1 METTL8 TMED1 USP13 PELP1 HOMER3 BARD1 PTGFRN CBX1 CERS2 GAREM2 RPRD2 WDR3 CUL5 LITAF DELE1 SLC12A8 SLC66A2 PSMD13 DCTD CHCHD10
ZBED5 NCS1 FBRSL1 MCM9 HNRNPUL1 METTL1 ZMYND8 TENT4A PPP3R1 STIP1 PHB2 SNRPE SLC16A9 ALDH18A1 DIMT1 FBLN1 QDPR MSL1 GLUL RBM17 S100A2 SPRY4 G3BP2 EOGT ZNF282
FADS2 EIF4G1 MAP3K6 MCCC2 SENP1 LSM6 PAIP1 MCM5 PRR12 IVD SRSF4 BAG2 MRPL12 CNPY3 TMEM268 LYAR ADNP MTFP1 MCM6 NT5C ZNF114 XPO4 SERBP1 TXNDC5 YARS1
BOD1 CDC42SE2 TACR1 SMARCA4 ZNF621 ENTR1 EIF2S2 MTUS1 RPTOR THUMPD2 ALPK2 NCBP2
